Organism: Mus musculus
Source: Enrichr library Gene Perturbations from GEO
Set type: genes differentially expressed after knockdown, knockout, mutation or overexpression of the named gene
Resource: http://www.ncbi.nlm.nih.gov/geo/

Up-regulated or higher (273):
6720475J19Rik, 9630010G10Rik, Abracl, Actb, Actg1, Adss1, Akr1a1, Akr1b8, Anapc5, App, Arpc1a, Arpc3, Atp5f1a, Atp5mc3, Atp5pd, Atp6ap2, Atp6v0c, Atp6v0e, Atp6v1g1, Atxn7l3b, B2m, Basp1, Bax, BC094435, Bex2,
Bex3, Bhlhe22, Cadm1, Calm2, Ccnl1, Cd24a, Cdipt, Cdkn1c, Cfl1, Chgb, Ckb, Clk1, Cnn3, Col3a1, Col4a1, Col4a2, Cotl1, Cox4i1, Cox5b, Cox6a1, Cox6b1, Cox7a2l, Coxfa4, Cpe, Crabp1,
Crmp1, Ctsl, Cyth2, Dbn1, Dctn1, Dctn3, Ddah2, Ddb1, Ddx17, Dll1, Dll3, Dnajc7, Dpysl2, Dpysl3, Dusp4, Dync1i2, Dynll1, Dynlrb1, Dynlt1a, Eef1a1, Eef2, Eif3k, Enc1, Erdr1x, F2r,
Fabp5, Fau, Fscn1, Ftl1, Ftl2-ps, Gabarap, Gadd45a, Gal, Gap43, Gdi1, Glyr1, Gm10335, Gm10709, Gm12481, GM3601, Gm4076, Gm5805, Gm6788, Gnas, Gng3, Gpi1, Gramd1a, Grcc10, Grina, H1f0,
H2az2, H3f3a, H3f3b, H3f5, Hacd3, Hes6, Hey1, Hnrnph1, Hsbp1, Id1, Idh3g, Igf2, Igfbp4, Igfbp5, Ina, Ints6, Isl1, Itm2b, Jkamp, Jpt1, Kdm1a, Kif5c, Klc1, Laptm4a, LOC100044627,
LOC100048552, LOC100503721, LOC100505088, Lxn, Ly6e, Macroh2a1, Maged1, Maged2, Malat1, Map1lc3b, Marcks, Marcksl1, Mdh2, Mdk, Mfap4, Mfng, Mllt11, Mtch1, Myl6, Myl7, Myo1b, Ndn, Ndufa1, Ndufb11, Ndufc1,
Ndufv3, Nedd4, Nefl, Neurod1, Neurog3, Nhlh2, Npc2, Npr2, Nrep, Oaz1-ps, Pafah1b3, Paip2, Pcbp4, Pde2a, Pdia3, Peg3, Pfdn6, Phldb2, Pigp, Pitx2, Plin2, Ppdpf, Ppib, Ppp1r14a, Ppp1r14b,
Ppp1r17, Ppp2r1a, Prdx2, Prmt2, Prmt8, Prpsap1, Psmb1, Psmc5, Ptma, Pmp22, Rab7, Rabac1, Rack1, Ramac, Rasl11b, Rbmxl1, Rgs4, Romo1, Rpl13a, Rpl17-ps10, Rpl17-ps9, Rpl18a, Rpl23, Rpl23a, Rpl24,
Rpl32, Rpl36a, Rpl37a, Rpl38, Rplp2, Rps14, Rps15, Rps19, Rps27rt, Rps28, Rps29, Rps3, Rps4l, Rps7, Rtn1, Saraf, Sbk1, Scg3, Sct, Selenok, Selenow, Serinc1, Serping1, Serpinh1, Sh3bgrl3,
Slc25a4, Smim48, Snrpg, Sox11, Sox4, Spsb4, Sptan1, Srsf5, Stmn1, Stmn2, Stmn3, Supt4b, Tagln3, Tamalin, Tax1bp3, Tbca, Tbcb, Tecr, Tma7, Tmem41a, Tmsb10, Tmsb4x, Tpm4, Tppp3, Tprg1l,
Tpt1, Trir, Trp53i11, Tsc22d1, Tspan3, Tspyl4, Ttc3, Tubb2a-ps2, Tubb2b, Tubb3, Tubb5, Ubald2, Ubb-ps, Uba52, Uchl1, Uqcrb, Uqcrh, Vbp1, Vim, Wbp1, Wdr6, Ywhab, Zfas1

Down-regulated or lower (327):
Gar1 Mcm7 Slirp Cdca8 Asnsd1 Jpt2 Mrpl42 Tkt Dhx15 Rpl37rt Cycs Kif20a Naa50 Slc2a1 Rbp4 Ybx3 Gm8225 Slc25a5 Snu13 Rpl22l1 H2az1 Prim1 Snrpa1 Cdca5 Rsl1d1
Nucleolin Krt8 Gm12191 Dek Pclaf Nop10 Hmgb2 Eef1b2 Tuba1b Hnrnpa0 Serbp1 Phlda2 Rps27a Msh6 Rbbp7 Mrpl12 Gm2710 Hmgn1 Snrpe Uba2 Rps16-ps2 Magoh Ndufb4c Fam162a Csrp2
Syce2 Birc5 Ivns1abp Srsf3 Fgf15 Lin28a Kif22 Uhrf1 Nup37 Ssrp1 Eif2s1 Pdcd5 Pold1 Rpl7a Fkbp3 Dnajc9 Eif4ebp1 Mest Rplp1 Lbr Igfbp2 Ccnb2 Pgam1 Phgdh Dkc1
Hk2 Gmnn Trim28 Eif5a Mcm4 Ybx1 Timm23 Gpx1 Rps3a1 Tceal8 Rpl6 Gm8203 H2ac23 Rps6 Rpl21 Cdk1 GM20253 Rpl4 Eno1b Snrpd1 Spink1 Gpc3 Sinhcaf Ddx1 Gm6402
Sec61g Ddx39a Selenoh Rps2 Ccnb1 Rfc4 Sumo1 Bex1 Phf10 Cct7 Lsm3 Emb Nop56 Cltc Naca Cyp26a1 Fat1 Psat1 Hpf1 Slc16a1 Odc1 Hba-x Mki67 Mtm1 Stoml2
Rpl27 T Rpl18 Ndufa2 Ahcy Tpi1 Pttg1 Atp5f1c Hnrnpa3 Atp5if1 Pnp2 Eif3e Gja1 Ppa1 Ca4 Bccip Rps24 Cse1l Rrm2 Prtg Hat1 Ruvbl2 Bub1 Hspa8 Gm9790
Rpl8 LOC630855 Hnrnpf Txn1 Cks1b Srsf9 Ppia Hdac6 Sox2 Park7 Gars1 Rpl31-ps17 Cct4 Ppid Set Top2a Morf4l2 Asns Rnps1 Gm10268 C1qbp Hspd1 Rpl7 Tipin Kars1
Hmbs Rpl26 Cdt1 Plp2 Emg1 Rplp0 Bnip3l Ttr Gyg1 Supt16 Hmgn2-ps1 Rps12 Ldha Idi1 Aprt Psma3 Hbb-bh1 Srm Pnp Zic1 Gapdh Tnnt2 Ptges3 Dnmt3b Pim2
Hdgf Eif3i Rnf26 Rtraf Hsp90aa1 Impdh2 Tomm20 Fbl Snrpd2 Eef1g Rbm3 Dpy30 Prdx1 Ndufa9 Mcm5 Gm16374 Eras Shcbp1 Tfdp1 Mettl9 Dbi Aldh9a1 Paics Myl2 Slc2a3
Rps13 Uchl3 Pcbp1 Ube2c ADSS Hmgcs1 Pcbp2 Rpl27a Pcna Rpl10a Hspe1 Rps15a Cacybp Pabpc1 Gm3150 Haus1 Cripto Bnip3 Apoe Sall4 Adh5 Ubc LOC100504949 Gm8096 Akr1b1
Gnl3 Naf1 Uqcrc2 Rpl35a Otx2 Rpl3 Msmo1 Xpo1 Lyar Rpl10 Rpl39-ps1 Cnbp Pgk1 Lig1 Rps25 Rpl14-ps1 Gcsh Mad2l1 Krt18 Bex4 Cct5 Gm11847 Rps27l Hint1 Snx5
Exosc7 Ran Amd1 Pkm Got1 Ca2 Ccna2 Lgals1 Gdi2 Trh Hmga1b Crabp2 Glo1 Anp32b Ranbp1 Id3 Nhp2 Rrm1 Aimp1 Rpl36al Galk1 Nap1l1 Rpa1 Nutf2 Smc4
Psmb7 Rpl22 Eef1d GM19420 Npm1 Rps26 Pls3 Nsun2 Rpl19 Erh Pou5f1 Snhg4 Plk1 Cenpw Polr1c Eif2s2 Kpna2 Hbb-y Ipo5 Podxl Mcm6 Chchd1 Atp5pb Cks2 Cdc20
Cct6a Tmem88

Gene list: Neurog3 OE mouse GSE3653 sample 1664
Study: GSE3653
